Gene set: Olanzapine_CHP-212
Species: Homo sapiens
Database: Harmonizome dataset Tahoe Therapeutics Tahoe 100M Perturbation Atlas
Description: Olanzapine perturbation in CHP-212 cell line (Tahoe Therapeutics)
Set type: drug perturbation
Association: gene-drug perturbation associations by differential expression of gene following drug perturbation
Measurement: gene expression by RNA-seq

Increased expression (100):
- VCL (vinculin)
- EXT1 (exostosin glycosyltransferase 1)
- VIM (vimentin)
- AKAP12 (A-kinase anchoring protein 12)
- PLAT (plasminogen activator, tissue type)
- MYH9 (myosin heavy chain 9)
- TLE4 (TLE family member 4, transcriptional corepressor)
- ZSWIM6 (zinc finger SWIM-type containing 6)
- TPM1 (tropomyosin 1)
- THSD4 (thrombospondin type 1 domain containing 4)
- HNRNPA1 (heterogeneous nuclear ribonucleoprotein A1)
- NPAS2 (neuronal PAS domain protein 2)
- SLIT2 (slit guidance ligand 2)
- MACF1 (microtubule actin crosslinking factor 1)
- SEPTIN9 (septin 9)
- MYCN (MYCN proto-oncogene, bHLH transcription factor)
- MCL1 (MCL1 apoptosis regulator, BCL2 family member)
- TIMP3 (TIMP metallopeptidase inhibitor 3)
- LPP (LIM domain containing preferred translocation partner in lipoma)
- ANTXR1 (ANTXR cell adhesion molecule 1)
- CEMIP (cell migration inducing hyaluronidase 1)
- RPS3 (ribosomal protein S3)
- HSP90AA1 (heat shock protein 90 alpha family class A member 1)
- HIVEP2 (HIVEP zinc finger 2)
- RAD51B (RAD51 paralog B)
- SERPINE1 (serpin family E member 1)
- MYO1E (myosin IE)
- FN1 (fibronectin 1)
- RPS12 (ribosomal protein S12)
- NFAT5 (nuclear factor of activated T cells 5)
- PDLIM5 (PDZ and LIM domain 5)
- BICD1 (BICD cargo adaptor 1)
- FLNB (filamin B)
- PDE3A (phosphodiesterase 3A)
- CRH (corticotropin releasing hormone)
- CALD1 (caldesmon 1)
- HSP90B1 (heat shock protein 90 beta family member 1)
- FAM107B (family with sequence similarity 107 member B)
- TPM4 (tropomyosin 4)
- PPP1R15A (protein phosphatase 1 regulatory subunit 15A)
- VMP1 (vacuole membrane protein 1)
- ACTN1 (actinin alpha 1)
- RNF213 (ring finger protein 213)
- FNDC3B (fibronectin type III domain containing 3B)
- ASPH (aspartate beta-hydroxylase)
- SIK2 (salt inducible kinase 2)
- PACS1 (phosphofurin acidic cluster sorting protein 1)
- CTNND1 (catenin delta 1)
- FERMT2 (FERM domain containing kindlin 2)
- PITPNC1 (phosphatidylinositol transfer protein cytoplasmic 1)
- HOMER1 (homer scaffold protein 1)
- RPL19 (ribosomal protein L19)
- AMOTL1 (angiomotin like 1)
- HNRNPA2B1 (heterogeneous nuclear ribonucleoprotein A2/B1)
- NRG1 (neuregulin 1)
- TIMP2 (TIMP metallopeptidase inhibitor 2)
- HNRNPU (heterogeneous nuclear ribonucleoprotein U)
- SLC6A6 (solute carrier family 6 member 6)
- MSI2 (musashi RNA binding protein 2)
- NFE2L1 (NFE2 like bZIP transcription factor 1)
- PRKCA (protein kinase C alpha)
- SMAD3 (SMAD family member 3)
- TOP2A (DNA topoisomerase II alpha)
- PALM2AKAP2 (PALM2 and AKAP2 fusion)
- PTPRM (protein tyrosine phosphatase receptor type M)
- PDE10A (phosphodiesterase 10A)
- DNM3 (dynamin 3)
- PTPRE (protein tyrosine phosphatase receptor type E)
- NPM1 (nucleophosmin 1)
- NES (nestin)
- HNRNPH1 (heterogeneous nuclear ribonucleoprotein H1)
- LRFN5 (leucine rich repeat and fibronectin type III domain containing 5)
- HNRNPC (heterogeneous nuclear ribonucleoprotein C)
- EPAS1 (endothelial PAS domain protein 1)
- EGR1 (early growth response 1)
- RCOR1 (REST corepressor 1)
- ANKRD11 (ankyrin repeat domain 11)
- ST6GALNAC3 (ST6 N-acetylgalactosaminide alpha-2,6-sialyltransferase 3)
- B2M (beta-2-microglobulin)
- EIF2AK2 (eukaryotic translation initiation factor 2 alpha kinase 2)
- RAB7A (RAB7A, member RAS oncogene family)
- ADAMTS1 (ADAM metallopeptidase with thrombospondin type 1 motif 1)
- IGFBP5 (insulin like growth factor binding protein 5)
- RPL23 (ribosomal protein L23)
- TEAD1 (TEA domain transcription factor 1)
- BPTF (bromodomain PHD finger transcription factor)
- CADM1 (cell adhesion molecule 1)
- CDH13 (cadherin 13)
- SP100 (SP100 nuclear body protein)
- VEGFA (vascular endothelial growth factor A)
- STK38L (serine/threonine kinase 38 like)
- SETBP1 (SET binding protein 1)
- FLT1 (fms related receptor tyrosine kinase 1)
- FRMD5 (FERM domain containing 5)
- PDE4D (phosphodiesterase 4D)
- HILPDA (hypoxia inducible lipid droplet associated)
- LSAMP (limbic system associated membrane protein)
- SMG6 (SMG6 nonsense mediated mRNA decay factor)
- GREM2 (gremlin 2, DAN family BMP antagonist)
- GLI2 (GLI family zinc finger 2)

Decreased expression (100):
DDX1, IGF2, LPIN1, MEIS2, SOS1, CDH10, COL1A1, NCAM2, GAPDH, SYT1, NPEPPS, GULP1, MAP1B, HIF1A, ZNF292, NAMPT, MDM2, GOLGA4, HAND2, NUFIP2, ZMYM2, DPH6, FBXL20, HELZ, USP3,
GPC5, AKT3, WDR45B, OGA, ANGPT1, LRBA, HSPA5, PELI1, DLC1, PLCB1, SCN9A, AOPEP, MATR3, CADM2, AP3B1, MBD5, GBE1, GNA13, CDC27, ZNF654, TNPO1, CD36, AUTS2, SCAF11, FRMD4A,
PUM2, TENT5A, NRIP1, GNAS, UBA6, SLC8A1, XPR1, PHOX2B, DSCAM, PRKD1, MARCHF6, RFC3, USP9Y, H3-3B, ADGRG6, GPHN, PNISR, NREP, TULP4, NUP58, PCCA, HAS2, FNBP1, ITFG1, PRTG,
TCERG1, PHF3, PTPN13, RPL38, LMAN1, CLTC, ANAPC5, WDR36, ZNF804A, SBNO1, ZFC3H1, SEPTIN2, TNRC6A, CSDE1, ANKRD10, TAF1D, PPM1D, RTN4, OLA1, ZFAND6, ATXN10, RALYL, ACTG1, INTS2, CCT8
